# MGS905 Murine age6wk heart DominantNegative Mitochond Ca2 Uniporter v WT GSE62049

Organism: Mus musculus
Source: Enrichr library SysMyo Muscle Gene Sets
Set type: genes differentially expressed in disease samples or models against controls
Resource: http://sys-myo.rhcloud.com/

Up-regulated or higher (20):
Zfp423, Cldn23, Atf4, Mthfd2, Snd1, Fgf21, Angptl6, Nupr1, Camk2n2, Atf5, Akr1b7, Brca2, Eprs1, Tenm4, Gdf15, Gyg1, Asns, Soat2, Tchhl1, Trib3

Study: GSE62049
